CPC006 HA1E 24H-darinaparsin-10.0
Homo sapiens, Enrichr library LINCS L1000 Chem Pert

Set type: genes differentially expressed after treatment with a drug or compound
Resource: https://clue.io/

Up-regulated or higher (29):
- MLEC (malectin)
- MEAK7 (MTOR associated protein MEAK7)
- KCNQ2 (potassium voltage-gated channel subfamily Q member 2)
- CYCS (cytochrome c, somatic)
- CXCR5 (C-X-C motif chemokine receptor 5)
- RASGRP2 (RAS guanyl releasing protein 2)
- IL6ST (interleukin 6 cytokine family signal transducer)
- AAGAB (alpha and gamma adaptin binding protein)
- AAK1 (AP2 associated kinase 1)
- WASHC3 (WASH complex subunit 3)
- CHAC1 (ChaC glutathione specific gamma-glutamylcyclotransferase 1)
- PPP1R7 (protein phosphatase 1 regulatory subunit 7)
- CNPY3 (canopy FGF signaling regulator 3)
- GNA15 (G protein subunit alpha 15)
- PTMA (prothymosin alpha)
- NCAPD2 (non-SMC condensin I complex subunit D2)
- CXCR4 (C-X-C motif chemokine receptor 4)
- KCNC3 (potassium voltage-gated channel subfamily C member 3)
- ITGBL1 (integrin subunit beta like 1)
- KRT5 (keratin 5)
- EXT1 (exostosin glycosyltransferase 1)
- ADGRG1 (adhesion G protein-coupled receptor G1)
- RPA2 (replication protein A2)
- LILRB3 (leukocyte immunoglobulin like receptor B3)
- PRDM10 (PR/SET domain 10)
- PRDM16 (PR/SET domain 16)
- MARS1 (methionyl-tRNA synthetase 1)
- PGGT1B (protein geranylgeranyltransferase type I subunit beta)
- KCND3 (potassium voltage-gated channel subfamily D member 3)

Down-regulated or lower (22):
- ABHD5 (abhydrolase domain containing 5, lysophosphatidic acid acyltransferase)
- IGFBP1 (insulin like growth factor binding protein 1)
- FAIM (Fas apoptotic inhibitory molecule)
- FAM149B1 (family with sequence similarity 149 member B1)
- DRD1 (dopamine receptor D1)
- CGREF1 (cell growth regulator with EF-hand domain 1)
- DNAAF2 (dynein axonemal assembly factor 2)
- PCDH1 (protocadherin 1)
- PPP1R17 (protein phosphatase 1 regulatory subunit 17)
- PRB1 (proline rich protein BstNI subfamily 1)
- DSCR4 (Down syndrome critical region 4)
- MNAT1 (MNAT1 component of CDK activating kinase)
- FXYD5 (FXYD domain containing ion transport regulator 5)
- BLVRA (biliverdin reductase A)
- ASGR2 (asialoglycoprotein receptor 2)
- CACNB1 (calcium voltage-gated channel auxiliary subunit beta 1)
- GADD45B (growth arrest and DNA damage inducible beta)
- ASAP3 (ArfGAP with SH3 domain, ankyrin repeat and PH domain 3)
- ATP5PD (ATP synthase peripheral stalk subunit d)
- ADH5 (alcohol dehydrogenase 5 (class III), chi polypeptide)
- CDC5L (cell division cycle 5 like)
- RNH1 (ribonuclease/angiogenin inhibitor 1)
